Organism: Homo sapiens
Source: Enrichr library LINCS L1000 CRISPR KO Consensus Sigs
Set type: genes differentially expressed after knockdown, knockout, mutation or overexpression of the named gene
Resource: https://maayanlab.cloud/sigcom-lincs/#/Download

Up-regulated or higher (246):
ABCA8 ABCB1 ABLIM1 ACSS3 ACTA1 ACTN2 ADA ADAM28 ADAMTS5 ADH1B AGT AK1 AKR1B10 ALDH1A1 ALDH3A1 AMDHD2 AOX1 AP1S2 ARL14 ARPC1A ASPH ATF3 ATP1A2 ATP5F1C AXL
AZGP1 B9D1 BAALC BAG2 BCAP29 BIN1 BTG2 C1RL C3 CA2 CA3 CALB2 CAP2 CAPNS1 CAPRIN1 CCN1 CCT4 CD14 CD200 CD59 CD69 CDC123 CDH19 CDO1 CHMP2B
CHP1 CIAO2B CLTB CLU CNBP COQ8A COX6A2 CREM CRYAB CSRP3 CST3 CSTA CX3CR1 CXCL12 CXCL5 CXCL8 DHRS3 DLD DUSP1 EFEMP1 EGR1 EGR3 EIF3H ELP5 ENPEP
ERAP2 ETS2 F2RL1 FABP5 FABP7 FHL1 FLNB FMO2 FOSL2 GAA GAB2 GABRP GATA3 GATM GBP2 GDI2 GDPD5 GFPT2 GNA13 GPR183 GPX1 GRAMD1B GRB14 GSTA1 GSTA4
HACD1 HAUS4 HHEX HSBP1 HSPB8 HTR2B ID3 IFITM3 IFRD2 IGFBP6 IL1R2 IL32 IMPDH2 IRF8 ISG20 KHDRBS3 KIF5C KLHL41 KRT19 LTF LY6D MAFF MAL MAP7 MB
MDFIC ME2 MET MGAT4A MORC4 MRPS16 MYBPC1 MYH2 MYL1 MYL2 MYL6B MYOF MYOT MYOZ2 NAMPT NEBL NHERF1 NHP2 NINJ1 NMD3 NPM1 NQO1 NRCAM P2RY14 PAM
PDE4B PDE8B PDK4 PDZK1 PELI2 PI3 PITPNC1 PITX1 PLP1 PLS3 PMP2 PNMA2 PODXL POLD4 POLR2I POSTN PRKCH PROCR PSAP PTK2 PTPRG RBKS RBPMS REEP5 RELB
RGS13 RGS5 RIDA RMND1 RNF128 RNF130 RPL14 RRAS RRP12 RSL24D1 RUVBL2 S100A10 S100A7 SALL1 SELENOT SEMA3B SERPINA3 SERPINB1 SERPINB2 SERPINB4 SERPINB9 SET SFRP1 SLC16A4 SLC35G2
SLC4A4 SLN SMAGP SNCA SNRPB SNX24 SORBS1 SPRR3 SRPX2 STN1 SUPT3H SVIL SYNPO2L TCEAL2 TCL1A TCP1 TF TFF1 TFF2 TFPI THBD THBS4 TIMP4 TLR4 TM4SF1
TMEM14A TMEM176A TMOD3 TMPRSS11E TNFRSF11B TNNC1 TNNT1 TOX TPBG TPD52L1 TPM2 TPM4 TRIM16 TRIP6 TTN UGT2A3 VAMP5 VLDLR YBX3 YIPF5 ZDHHC6

Down-regulated or lower (247):
FGFR3 OAS2 ATMIN TRIM14 SOAT1 CTDSPL NBPF10 STK38 NEFH GNA11 MGRN1 SEC31A BRD4 APOD SLC30A1 MRTFB SEMA4C TATDN2 LY75 C7 NID1 KDM5D MX1 SOCS1 ISYNA1
TGOLN2 IFI44L DMBT1 GAPDH MCOLN1 FAM111A IFI27 AFF1 HOXB2 AMIGO2 TPD52 RNASE1 SH3BGRL KAZN MZB1 MAF PTK2B SRGN UBAP2 RNF144A FBXW12 PUM1 RSAD2 ZNF160 CEACAM5
SEPHS2 IGFBP5 IL1R1 TARP CREBBP SLC6A8 MX2 JCHAIN CD40 YY1AP1 LITAF NFATC3 CFTR GNPTAB ABCC1 BTK ALOX5 INAVA AZU1 PENK COX8A DTL ARL4A RNASE3 ADO
FRZB COL6A2 PRKAR1A ALCAM NBR1 TXNIP IFI6 RAB5B GPNMB HOXC6 JAG1 ORC6 PTK7 G3BP2 CYP1B1 LY6E CLGN STAG2 ATG4B YTHDF2 BBX ALOX15B PRSS21 EIF1AY HGSNAT
ENOPH1 ZZEF1 OLFM4 DNAJA3 MAGEA3 CHI3L1 HLA-DQA1 DNM1L HAUS3 HAUS2 CDK13 BRD2 SIDT2 GREM1 NEMP1 ISG15 DLX2 SCUBE2 CPT1A SLC25A14 NUP210 MYO1D SMARCC2 XAF1 LAPTM4B
PPP3CA CTSG FCGR3B PLEKHM1 FKBP1B HELLS BACE1 ACP5 MAGEA6 LYPD1 SETD1B AQP1 TPP1 HOXD1 CPOX MNT GLS GOLGA8A P4HA1 USP7 CEACAM6 CD38 DDHD2 KLHL21 CDC42EP3
FADS2 IFIT1 NFIC ATP8B1 DGCR2 SNX11 EPX PCP4 PDXDC1 TM9SF3 TNFRSF17 IFI44 IFITM1 RRBP1 ACSL1 CXCL14 PDGFRA CD46 FCGR2B SMG7 NDNF PIEZO1 CTSK WDTC1 COL6A1
SLC7A8 AKR7A2 DEFA4 SLIT2 SLC36A1 CASP10 ATP5ME ADAR SFTPB TMEM63A ELF4 LEF1 BRCA1 AQP3 OAS3 SLC37A4 DEGS1 ERI2 CCND1 SPON2 CASP2 MYH10 SLCO3A1 BST2 PHTF2
CKB COCH NFAT5 ZBTB7A CELF1 SUCO PBX3 PLA2G4A OTUD4 SERINC5 SEMA3C BGN QPRT PDPK1 MAEA RNF167 ZNF217 TOB1 DEFB1 SDC3 ZMYND8 SLC26A2 ABCC5 RPS4Y1 TFAP2A
ZNF586 SELPLG KPNA6 PRG2 FAM120A EIF5A EFNB2 PHF20 FGFR2 NCF2 EIF5B CCDC47 CLC GLOD4 SPAG16 SLBP COX7B SLC75A1 VDR PIM2 THOC2 NXN

Gene list: ZC3H12A
